CPC005 A549 24H-rhodomyrtoxin b-10.0
Homo sapiens, Enrichr library LINCS L1000 Chem Pert

Set type: genes differentially expressed after treatment with a drug or compound
Resource: https://clue.io/

Up-regulated or higher (130):
- ABCA4 (ATP binding cassette subfamily A member 4)
- ABCA5 (ATP binding cassette subfamily A member 5)
- ABCA6 (ATP binding cassette subfamily A member 6)
- ABCC5 (ATP binding cassette subfamily C member 5)
- ACTG1 (actin gamma 1)
- ADCY2 (adenylate cyclase 2)
- ADCYAP1 (adenylate cyclase activating polypeptide 1)
- ADM (adrenomedullin)
- AHR (aryl hydrocarbon receptor)
- ALDH4A1 (aldehyde dehydrogenase 4 family member A1)
- ALG8 (ALG8 alpha-1,3-glucosyltransferase)
- ALMS1 (ALMS1 centrosome and basal body associated protein)
- ALOX5AP (arachidonate 5-lipoxygenase activating protein)
- AMDHD2 (amidohydrolase domain containing 2)
- ANP32A (acidic nuclear phosphoprotein 32 family member A)
- APOE (apolipoprotein E)
- AQP1 (aquaporin 1 (Colton blood group))
- AQP7 (aquaporin 7)
- ARSD (arylsulfatase D)
- ASAP3 (ArfGAP with SH3 domain, ankyrin repeat and PH domain 3)
- ASMT (acetylserotonin O-methyltransferase)
- ASMTL (acetylserotonin O-methyltransferase like)
- ATF2 (activating transcription factor 2)
- ATP2B1 (ATPase plasma membrane Ca2+ transporting 1)
- ATP6V0C (ATPase H+ transporting V0 subunit c)
- ATP6V1C1 (ATPase H+ transporting V1 subunit C1)
- BCL6 (BCL6 transcription repressor)
- BCR (BCR activator of RhoGEF and GTPase)
- C1orf115 (chromosome 1 open reading frame 115)
- C5 (complement C5)
- CARMIL1 (capping protein regulator and myosin 1 linker 1)
- CASP1 (caspase 1)
- CBFA2T2 (CBFA2/RUNX1 partner transcriptional co-repressor 2)
- CBLL1 (Cbl proto-oncogene like 1)
- CCDC30 (coiled-coil domain containing 30)
- CCKAR (cholecystokinin A receptor)
- CCL18 (C-C motif chemokine ligand 18)
- CCL25 (C-C motif chemokine ligand 25)
- CCR9 (C-C motif chemokine receptor 9)
- CDC40 (cell division cycle 40)
- CDC42EP4 (CDC42 effector protein 4)
- CDH3 (cadherin 3)
- CEP76 (centrosomal protein 76)
- COL1A1 (collagen type I alpha 1 chain)
- COL4A3 (collagen type IV alpha 3 chain)
- COL8A2 (collagen type VIII alpha 2 chain)
- CPD (carboxypeptidase D)
- CRBN (cereblon)
- CREB1 (cAMP responsive element binding protein 1)
- CWC25 (CWC25 spliceosome associated protein)
- CYP2E1 (cytochrome P450 family 2 subfamily E member 1)
- CYP3A43 (cytochrome P450 family 3 subfamily A member 43)
- DCAF10 (DDB1 and CUL4 associated factor 10)
- DCAF6 (DDB1 and CUL4 associated factor 6)
- DLEC1 (DLEC1 cilia and flagella associated protein)
- DLGAP4 (DLG associated protein 4)
- DPH2 (diphthamide biosynthesis 2)
- DRD2 (dopamine receptor D2)
- DSG2 (desmoglein 2)
- DTNA (dystrobrevin alpha)
- EGF (epidermal growth factor)
- EIF2B3 (eukaryotic translation initiation factor 2B subunit gamma)
- EMC7 (ER membrane protein complex subunit 7)
- EP400 (E1A binding protein p400)
- EPHA3 (EPH receptor A3)
- ERLIN1 (ER lipid raft associated 1)
- FAM13B (family with sequence similarity 13 member B)
- FBXL12 (F-box and leucine rich repeat protein 12)
- FFAR2 (free fatty acid receptor 2)
- FGD1 (FYVE, RhoGEF and PH domain containing 1)
- GZMA (granzyme A)
- HAVCR1 (hepatitis A virus cellular receptor 1)
- HECW1 (HECT, C2 and WW domain containing E3 ubiquitin protein ligase 1)
- HEMK1 (HemK methyltransferase 1, mitochondrial release factors N(5)-glutamine)
- HIGD2A (HIG1 hypoxia inducible domain family member 2A)
- HOMER2 (homer scaffold protein 2)
- HSD17B11 (hydroxysteroid 17-beta dehydrogenase 11)
- HSPG2 (heparan sulfate proteoglycan 2)
- IDUA (alpha-L-iduronidase)
- IFNGR1 (interferon gamma receptor 1)
- IFT122 (intraflagellar transport 122)
- IKBKB (inhibitor of nuclear factor kappa B kinase subunit beta)
- IKBKE (inhibitor of nuclear factor kappa B kinase subunit epsilon)
- INF2 (inverted formin 2)
- INO80B (INO80 complex subunit B)
- ITGA8 (integrin subunit alpha 8)
- JPT2 (Jupiter microtubule associated homolog 2)
- JUN (Jun proto-oncogene, AP-1 transcription factor subunit)
- KAZALD1 (Kazal type serine peptidase inhibitor domain 1)
- KIF1C (kinesin family member 1C)
- KIF2C (kinesin family member 2C)
- LMO4 (LIM domain only 4)
- LOC145678
- LONRF3 (LON peptidase N-terminal domain and ring finger 3)
- LSM14A (LSM14A mRNA processing body assembly factor)
- MEAK7 (MTOR associated protein MEAK7)
- NAXD (NAD(P)HX dehydratase)
- NOTCH1 (notch receptor 1)
- NPC1 (NPC intracellular cholesterol transporter 1)
- NPR1 (natriuretic peptide receptor 1)
- NPRL3 (NPR3 like, GATOR1 complex subunit)
- NR0B1 (nuclear receptor subfamily 0 group B member 1)
- NR0B2 (nuclear receptor subfamily 0 group B member 2)
- NR3C1 (nuclear receptor subfamily 3 group C member 1)
- NR3C2 (nuclear receptor subfamily 3 group C member 2)
- PAIP1 (poly(A) binding protein interacting protein 1)
- PAX4 (paired box 4)
- PHKB (phosphorylase kinase regulatory subunit beta)
- PLCE1 (phospholipase C epsilon 1)
- PPARG (peroxisome proliferator activated receptor gamma)
- PPFIBP1 (PPFIB scaffold protein 1)
- PRCP (prolylcarboxypeptidase)
- PRKAG2 (protein kinase AMP-activated non-catalytic subunit gamma 2)
- RPAIN (RPA interacting protein)
- SH3BP5 (SH3 domain binding protein 5)
- SLC5A6 (solute carrier family 5 member 6)
- SNCA (synuclein alpha)
- ST6GAL1 (ST6 beta-galactoside alpha-2,6-sialyltransferase 1)
- STK10 (serine/threonine kinase 10)
- SYK (spleen associated tyrosine kinase)
- TATDN2 (TatD DNase domain containing 2)
- TBC1D1 (TBC1 domain family member 1)
- TCERG1 (transcription elongation regulator 1)
- THAP11 (THAP domain containing 11)
- TRIM13 (tripartite motif containing 13)
- UBQLN2 (ubiquilin 2)
- ZNF783 (zinc finger protein 783)
- ZNF79 (zinc finger protein 79)
- ZNHIT2 (zinc finger HIT-type containing 2)
- ZNHIT6 (zinc finger HIT-type containing 6)

Down-regulated or lower (128):
CALR, DYNC1H1, ABHD5, CASKIN2, FLAD1, FXYD3, EED, BCL7A, CACNG1, ACTA1, HROB, AMH, AMD1, APPBP2, DOT1L, GYG2, CLEC7A, COLEC11, IL1B, PTPRCAP, GARNL3, ARL1, GFPT1, DEGS1, CLSTN1,
GPRASP3, CD81, ASB8, KIF14, ASNS, MELK, GABRA4, PPWD1, PAFAH1B3, JMJD6, CDKN1C, BAHD1, CSGALNACT2, IL16, ARMCX5, BACH1, NALF2, CDC16, ARHGAP33, ATF4, CELA2B, NENF, BABAM2, STAT5B, SNHG20,
GPX7, FOLH1, CALCRL, GABRG2, TGFBR2, IKBKE, B3GALT1, TRAM2, EIF5A, OXCT1, GNB3, DHX16, DDX19A, EGFR, ASS1, PRKCI, CTDP1, ACOX1, ACTB, EP300, TIMELESS, ANKRD12, CLN3, ATP8B4, POP4,
RPN1, DNASE1L1, AGTR2, COL4A6, TOR1A, ADAM18, ANO3, COL4A3, RETREG2, CASK, GUCY1A2, CDKL3, ZC2HC1C, BCAT1, SMC4, BTN3A1, AGTR1, CEP135, ADAM3A, DICER1, FERMT2, ATP6V1D, CTDSP1, CHRNA5, ARNT,
ACTR5, PLA2G15, HBB, ATP5MJ, DUSP7, COX5A, COX5B, AKT1, ETV6, TMEM109, ALAD, CADM4, ADGRE3, COX11, ADCK2, DCAKD, CBLB, CAPZA1, LAMA3, FLJ11292, ARHGAP32, ABLIM1, SACK1E, DNAH3, CES3,
GCNT3, BCL6, TFDP1
